Set: Variant Macroh2A1 Splice-Isoform Manner GSE147590 1
Species: Mus musculus
Database: Enrichr library RNAseq Automatic GEO Signatures Mouse
Study: GSE147590
Set type: genes differentially expressed between conditions of a GEO RNA-seq study

Up-regulated or higher (250):
Cdc23, Clstn1, Gm12350, Socs5, Apobec3, GM21967, Serpinb9, Naip5, Thumpd1, Arhgap42, Dennd2b, B3glct, Nuak1, Erap1, Naip6, Pakap, Ormdl3, Antxr1, Arl2bp, Syt12, Fes, Rep15, Ctsc, Smarcd2, P2rx6,
Pbrm1, Zfp268, Osbpl6, Nod1, Ptprk, Dscam, Prr5l, Extl2, Gusb, Selenof, Ncor2, Ngly1, Klhl42, Rxfp3, Rasa1, Phlda3, Anxa9, Entrep2, Tmem150a, Tyw2, H3f3b, Peg10, Pon3, Fbxo9, B4galnt1,
Cd276, Fam89b, Akr1c13, Smim3, Pusl1, Gpr174, Evl, Gdpd5, Mex3a, Naip2, Trim26, Zmynd15, Ipo8, Nbl1, Ftl1-ps1, Gna12, Ifi47, Kcnmb4, Sox11, Cmpk1, Tiam1, Ptpn12, Gm11841, Lrrc28, Pitrm1,
Idnk, Cbfb, Nt5c, Gm45062, RP24-553L18.2, Dcun1d2, Pik3r3, Elf4, Lpar6, Cilk1, Nbea, Tusc1, Cfap43, Gm12168, Arid1b, F2r, Nup160, Nsg1, Psen1, Pigc, Xpo7, Akr1c12, Pcdha9, Dpy19l1, Slc16a6,
Lax1, Sbk1, Best3, Crot, Zmat1, Csdc2, Gas6, Bmp8a, Prkar1a, A730015C16Rik, Zfp658, Fcgr4, Prmt2ip, Lgals2, Pla2g7, Nin, Dzip3, Dolk, Ddx6, Gm8326, Tex16, Fat1, Robo2, Mras, Gpd1l,
Atp5l-ps1, Slc39a9, Ttc33, Nae1, Cpeb1, Trim12c, Ptdss1, L3mbtl3, Tmem158, Slc38a1, Cpe, Cactin, Zfp251, Egr3, S100b, Ube2e1, Htr7, Tnpo3, Irak2, Pdlim1, Frmpd1, Fam13b, Garin3, Adgrf5, Kansl1,
1110059E24Rik, Hdac1-ps, Tmem98, Ntn1, Susd6, Dock4, Nkain1, Rnf135, Prdm4, Pi4ka, Galnt10, Perp, Apol7b, B3galnt2, Mxra7, Anp32a, Epdr1, Abca6, Plxdc2, Lif, AC244694.1, Mgat2, Serpinb9c, Lipa, Tmt1a,
Fnbp1l, Ppp4r1, Zfp326, Sephs1, Tgm5, Adi1, Hnrnpa0, Fam43a, Gna14, Txndc15, 2510009E07Rik, Serpinb9d, Endod1, Angptl4, Frrs1, Ptprg, Ins2, Chst11, Tgfb2, Zc3h7b, Chsy1, Rbpms2, Retreg1, Gzme, Efnb2,
Mcpt8, Ppic, Ap5b1, Eif4g2, Bcl2, Slc29a3, Tcf12, Rftn1, Eml1, Gldc, Lrfn3, Capn6, Hdc, Chd3, Antxr2, Cmah, Sp140l2, Jade1, Mylk3, Atp6v1h, Tcp11x2, Arhgap1, Cttn, Hhipl1, Cplx2,
Scn5a, Isx, Marcks, Abca1, Entpd2, Cgnl1, Tbcc, Trex1, Tas1r1, Tm7sf3, Pkdcc, Cask, Bcas3, Fam3c, Cemip2, Sf3b5, Srek1ip1, Plxna2, Crip2, Pten, Nsun4, Etv6, Enho, Zscan29, Lgi4

Down-regulated or lower (250):
4933411K16Rik, A930033H14Rik, Abca2, AC109138.1, Acot11, Acsl6, Actn2, Afmid, Aldoc, Ank1, Apba3, Aplp1, Apol7e, Arhgap18, Arhgap28, Arhgef26, Arhgef37, Arhgef39, Atcay, Bbs1, BC024139, BC051019, Bicd2, Bicra, Bmp5,
Cacfd1, Cacnb1, Cage1, Carns1, Cbr2, Ccdc192, Ccdc3, Cd300a, Cdk18, Cep104, Cep95, Chchd10, Clybl, Cntd1, Cntnap4, Cntnap5a, Col20a1, Coq10a, Cyrib, Dele1, Dennd3, Depdc5, Derl1, Dhcr7, Dmwd,
Dnah2, Dnaja3, Dnajb2, Dtna, Dvl1, Dvl2, Dynlt2b, Echdc1, Eepd1, Eif3h, Elp5, Esrrg, Fads2, Fam185a, Fdft1, Fdps, Foxd3, Frmd4b, Gadd45a, Galnt5, Galnt6, Gan, Gata4, Gm10275, Gm12165,
Gm12918, Gm15772, Gm20784, Gm21378, Gm44790, Gm5380, Gm6136, Gm9843, Hacd1, Hbs1l, Hif3a, Hip1r, Hmgcr, Hmgcs1, Hoga1, Hook2, Hpgd, Idh2, Idi1, Idi1-ps1, Ifngr2, Ift56, Igdcc4, Igfn1, Il12a,
Intu, Irag1, Jag2, Jph1, Jph2, Kank1, Katnal1, Katnip, Kcnab3, Kif17, Sco1, Klf5, Klhdc3, Mafa, Krt31, Ldlr, Lss, Macroh2a1, Mmab, Mospd2, Mrpl23, Mrpl28, Msmo1, Mvd, Mypn,
Mzb1, Ncbp2as2, Nckap1l, Neb, Neu2, Nfatc2, Nfs1, Nkpd1, Npc1l1, Nphp1, Nprl2, Nptx1, Nrap, Nrbp2, Nsdhl, Nubpl, Nudt2, Pank3, Pard6a, Parvg, Pbx2, Pcca, Pcyt2, Pex39, Pfkm,
Pgpep1, Phex, Phka2, Pkhd1, Plekhh1, Plet1, Pmvk, Pold2, Polr1has, Polr3gl, Prl2c3, Prob1, Psd2, Ptdss2, Ptgds, Rab26, Rabl6, Reep6, Rfx2, Rgs2, Rnf32, Rpl11, Rpl13, Rpl14-ps1, Rpl19-ps12,
Rpl23a, Rpl24, Rpl26, Rpl27a, Rpl32, Rpl34-ps1, Rpl35a, Rpl36, Rpl37rt, Rpl39-ps1, Rpl41, Rps10, Rps15, Rps15a, Rps15a-ps5, Rps18, Rps18-ps5, Rps18-ps6, Rps23, Rps23-ps1, Rps24, Rps6-ps3, Rtkn2, Rtl3, Runx3,
S1pr1, Sc5d, Sdcbp2, Sec24c, Sema3d, Sema6c, Septin10, Sgsm1, Shd, Slc22a23, Slc9a5, Smarce1-ps1, Smim26, Smpdl3b, Snx5, Acat2, Spata24, Spire2, Stard4, Stbd1, Stk36, Sys1, Tagap1, Tbc1d16, Tecr,
Tent5b, Thop1, Timm44, Tlcd3b, Tm6sf1, Tm7sf2, Tmem182, Tmem220, Tmem231, Tmx4, Tnfsf13b, Tnni2, Traf7, Trappc9, Trit1, Trpm4, Ubxn1, Ucp3, Zfp341, Zfp346, Zfp512, Zfp773, Zfp954, Zfr2, Zmynd10
